Set: Mc38 Colorectal Fed High-Fat GSE157994 1
Species: Mus musculus
Database: Enrichr library RNAseq Automatic GEO Signatures Mouse
Study: GSE157994
Set type: genes differentially expressed between conditions of a GEO RNA-seq study

Up-regulated or higher (249):
9330151L19Rik, 9430015G10Rik, 9430038I01Rik, Acbd6, Acp6, Actb, Actg1, Adamtsl4, Adcy7, Aebp1, Ahnak, Aldoa, Angptl2, Anxa1, Anxa2, Anxa7, Appl2, Ark2c, Arl5c, Arrdc1, Dok1, Asap1, Atf3, Atp6v1e1, Avpi1,
B3gnt3, Baiap2, BC029722, Bhlhe40, Bnip3, Bnip3l, Btg2, Btg3, Calb1, Ccdc121, Ccdc82, Ccn1, Cd248, Cd9, Ciart, Clstn1, Cnppd1, Col16a1, Col1a2, Cox7a2, Cplane2, Crip2, Ctf2, Ctnna1, Ctsz,
Cxcl1, Dab2, Dbp, Dlgap4, Dnaaf9, Dnajb1, Dnm1, Dtnb, Dusp1, Dusp6, Efcab7, Egln3, Egr1, Ehd1, Endod1, Eno1, Entpd1, Epha1, Epha2, Eps8, Erdr1x, F830016B08Rik, Flad1, Fos, Fosb,
Foxk1, Gadd45g, Gas7, Gjb3, Gm10240, GM13225, Gm13370, Gm15066, Gm18492, Gm4149, Gm7609, Gm8797, Gm9776, Gng5, Golga3, Gripap1, Gsn, Gtf3c5, H1f0, H1f1, H2-K1, H2ac25, Hdac5, Hk1, Hscb,
Hspa1b, Hspg2, Ier2, Ier3, Ifi27l2a, Ifit3, Ifrd1, Imp3, Igfbp4, Il34, Irf7, Itgbl1, Itpr3, Ivd, Jun, Junb, Jund, Kcnn4, Klc1, Klf2, Klf4, Klf6, Lamc2, Lars2, Lgals3,
Lgals9, Limk2, Lmna, Mast3, Mdm2, Mgarp, Micos10, Mif, Milr1, Mllt6, Mpdu1, Mrps6, Mt1, Mt2, Mus81, Myof, N4bp2l2, Ndrg1, Nfkbia, Nfkbiz, Nmnat1, Nop53, Nr1d1, Nr1d2, Nr4a3,
Nrip2, Nupr1, Oas2, Ocrl, P4ha1, P4ha2, Park7, Per3, Pex11g, Pfkp, Phf11d, Phkg1, Pid1, Plac8, Plcd3, Pmf1, Pou3f2, Ppp1r16b, Ptgs2, Pxmp4, Rab24, Rabggta, Rad54b, Rasgrp3, Rbpj,
Rcor3, Rin1, Rint1, Rmc1, Rmi2, Rnaseh1, Zfp36, Rnh1, Rpl21-ps15, Rtn2, Ruvbl2, S100a6, Serpinb6a, Serpine1, Sft2d3, Sfxn4, Shcbp1, Sipa1, Slc25a37, Slc2a1, Slc2a3, Slc3a2, Spg11, Sphk2, Spink10,
Srsf5, St3gal3, Stox2, Stx4a, Sugt1, Tagln2, Taldo1, Tango2, Tcim, Tcirg1, Tef, Tet2, Thra, Tln1, Tmem45a, Tmem80, Tor1aip1, Tpm2, Trim24, Trip6, Trmt5, Tspan15, Tulp3, Tyr, Uba52rt,
Ubb, Ubc, Ube2t, Ugdh, Unc93b1, Unk, Uqcc2, Uqcrb, Vasn, Vegfa, Vim, Wbp2, Zbp1, Zbtb11, Zbtb45, Zc2hc1a, Zfp1, Zfp12, Zfp605, Zfp870, Zfp871, Zfp940, Zfp994, Zmat5

Down-regulated or lower (250):
Septin2, Antxr2, Selenop, Smad5, Hnrnpk, Atad3a, Erlin2, Serp1, 9530068E07Rik, Rwdd4a, Bcl6b, Pard3, Magt1, Prkar2a, Sanbr, Shroom4, Marcksl1, Fmr1, Eif3j2, Gapdh-ps16, Rcn1, Ggnbp1, Adam17, Steap2, Actr6,
Yars2, Ncoa4, Tigd2, Eya3, AI606181, Ppib, Ssr3, Ogdh, Mmp16, Satb1, Bzw1, Gtf2e1, Gnaq, Ganab, Rnf166, Tsn, Far1, Pbx1, Gm2026, B3galt1, Ssr1, Ubr1, Flrt3, Ciao2a, Stk38,
Traip, Psmc1, Paxip1, Bloc1s5, Fbxo11, Zfp207, Zfp628, Tnpo1, Wdr73, Zbtb37, Canx, Gspt1, Sgpp2, Psma5, Cggbp1, Vps26b, Dennd2b, Fbxo8, Gfpt1, Ifngr2, Rnf11, Dnajc3, Cmas, Gm5575, Erc1,
Ptchd1, Cisd2, Lpcat3, Cdh10, Ptbp3, Ptp4a2, Cyp51, Runx1t1, Pcdhb5, Serpina3g, Rnf10, Mdga2, Uba6, Kif24, Sec23a, Fam171b, Mapk1ip1l, Zfp322a, Tanc1, Usp1, Api5, Snx18, Eif2s1, Stx6, Trmt6,
Adnp2, Birc5, Gm28438, Srsf1, Map3k3, Setx, Creb3l2, Arxes2, Pcca, Gm6710, Usp25, Krcc1, Dhx15, Ercc6, Dbf4, Nipbl, Ulk1, Cbx1, Sla2, Slamf8, Snrk, Ralb, Zfp39, Hoxc10, Dr1,
Piezo1, Chordc1, Lcorl, Top1, Ubqln2, Rbms3, Serinc3, Ampd3, Slc22a23, Pinx1, Hnrnpu, Dennd6a, Caprin1, Smo, Plpp5, Gsdme, Pcnt, Ndufaf5, Spin4, Rnpc3, Ccna2, Cebpg, Atm, Trib2, Naa50,
Zyg11b, Bmpr2, Cacybp, Slc16a2, Hoxd13, Hspa13, Smg8, Ntn1, Crk, Bcorl1, Ube2e3, Neurl1a, Cdc123, Ro60, Amd1, Kbtbd8, Usp9x, Rcc1l, Zdhhc5, Sgo1, Sac3d1, Skic8, Tram1, Atxn7l3b, Rps6ka3,
Set, Sash1, Rnf2, Slc30a5, Sqle, Edil3, Ppp4r3b, Sox4, Poglut3, Cbx6, Vamp7, Tbce, Psmd11, Bcat1, Ccdc47, Gatad2b, Zfp759, Gli3, Nxt2, Zfx, Cxcl9, Eif3a, Gm9703, Gm17655, Bap1,
Ptges3, Mex3a, C1ql4, Rprd1a, Cnot6, Stxbp6, U2surp, Tfdp1, Eif4g1, Arrb2, Lztfl1, Ccar1, Tm9sf3, Marcks, Tmem97, Gja1, Tmed2, Myo10, Ints9, Ect2, Dsel, Smc6, Champ1, St3gal4, Bfar,
Trappc10, Naf1, Hmgb1, Dnajc8, 5330438D12Rik, Eif5b, Rspo3, Ddx3x, Eif4g2, Mapkap1, Hspa5, Fam120a, Hivep3, Nus1, Tbx20, Add3, Fbln2, Tra2b, Zfp760, Rpgrip1, Grpel1, Grb10, Nfe2l2, Ddx6, Dstyk
